# SLC2A13

Organism: Homo sapiens
Source: Harmonizome dataset LINCS L1000 CMAP CRISPR Knockout Consensus Signatures
Set type: gene perturbation
Association: gene-gene associations by differential expression of gene A following perturbation of gene B
Measurement: gene expression by L1000 assay

Increased expression (250):
SYNGR3, SCGB2A1, NVL, APOD, SCGB2A2, DEGS1, IFI27, ISG15, IPO13, KRT14, KRT23, USP7, HSPA1A, PEG10, TM9SF3, BEX1, PTK2B, THBS1, CTSD, HTRA1, IFIT1, GADD45A, PLAAT3, RCAN2, SLC26A2,
RGS16, KIF1A, SERPINA1, REEP1, RBM34, TUBB2B, PHLDA1, CST1, MBL2, CXCL14, PERP, PIEZO2, VAV3, AREG, SCGB1D2, JMJD6, ATP8B1, MYO6, TAC1, TIMP3, FTH1, CA12, ABCA2, DSP, CNIH4,
BRD2, LYN, CDH1, SLC2A3, RABGAP1, AZGP1, ZNF721, DNAJB14, FBXW12, STK10, ECM1, SEC62, KIF5B, ACOT13, HOXC10, DDIT3, FBXO2, BCAS1, GAPDH, PRKCZ, NOTCH1, ABAT, CLDN3, ADIRF, IFI6,
MFAP3L, DYNLL1, IER5, NPY1R, BASP1, KIAA0513, SWAP70, FN1, CGA, ANKRD11, NEFH, ADCY1, NOTCH2NLA, CFB, TMEM87A, THBS2, LEF1, PDGFC, SYBU, COCH, SERPINI1, SLC2A6, AMOTL2, PLAAT4, SUCO,
RRAGC, G0S2, NEAT1, SCUBE2, FOXD1, SV2C, ZNF160, ADM, TFPI2, AMIGO2, KANK1, ADCY9, NKX2-2, SIDT2, H2BC12, PHLDA2, EPCAM, SLC20A1, CD9, ELOVL1, CREBBP, COL9A3, ITGAV, NDUFB1, EIF1AX,
NRIP3, COL2A1, ZDHHC11, FAM162A, ZDHHC7, GDF15, TGFBR3, MAP7, ENPP1, POLR2D, TOB1, DOCK9, DYNLRB1, NPIPB3, RBM15, AHR, COX7A2, KRAS, PDPK1, TNS3, LGALS3BP, RGS4, ELOB, TPPP3, HIP1R,
INPP4B, IRF7, CKS2, NCDN, MAPK8IP3, LY6E, MIR22HG, RALA, VEGFA, CAPN1, TJP2, LPAR1, GEM, ACSL1, PTPRN2, SERINC5, JAG1, VAMP2, TRIM8, PRRG1, PKD1P1, STK26, HAUS2, E2F3, ADAM8,
KRT15, AKR1C2, UQCRH, SCD5, CLEC3B, STK38, MOG, CRISP3, CYP1B1, SYT1, TXN, NCALD, UBE2L6, TVP23B, PRSS8, AKAP9, SLC39A8, SNHG32, SIX1, LAMP5, INHBA, QPRT, SMC1A, KIF3A, LAMB1,
ASAP2, TNFAIP6, TGFA, STAG2, PTN, MAP9, LONP2, RPS27L, ABHD2, PBX3, PRPF40A, C3AR1, RET, CERT1, NUP210, SERPINA6, ACAN, OPN3, GAD1, HCRTR1, CYP27B1, SNAI2, RNF128, NEU1, RTN1,
DYSF, NPIPA1, IGF1R, RGS1, ENC1, PLLP, SLC6A1, PTPN3, RYBP, ARG1, HSPA2, RPRD2, DNAJC6, ABCA8, VGF, MX1, DUSP6, S100A4, CASD1, ZNF91, MAG, KLHL2, CTDSPL, SEPHS2, NACAD

Decreased expression (248):
ZDHHC6, ALDH1A2, DUOX2, MDFIC, AKR1B10, CSRP3, RARRES1, MAGEA3, NTS, CXCL5, AKR7A2, SERPINB9, CARMIL1, TGM2, LGALS13, DNMT3A, PDE4B, MMP12, TPM2, LYZ, POLG2, CD40, MYBPC1, GALNT12, CSGALNACT1,
REG1A, OLFM4, KRT13, TFF1, SNCA, FABP7, PLA2G2A, CPS1, PHB2, DLST, ALDH3B2, SORD, HPGD, SUB1, FHL1, DES, SFRP1, CXCL6, GUCY2C, REG3A, SMARCA1, SELL, DHRS3, PEA15, JAM2,
GARS1, CXCL1, PRKD3, CSTA, CASP10, SLC6A8, CD53, GSTA1, RHOA, SLN, HHEX, COL4A6, MUC4, DEFA5, ODC1, ACP3, ENPP2, DRC9, LY6D, CADPS2, GATM, C1orf115, IGFBP2, COL1A2, DHRS9,
MYL2, LCN2, COG5, MXI1, NCAPH, ALOX5, FABP6, CDC42EP4, CCT4, PLTP, CEP15, SRSF1, HBB, CAPZB, RPS4Y1, TTN, APEX1, IL1RN, TMEM158, S100A9, TPM4, BMAL2, TFRC, ATP5F1B, MS4A6A,
TADA2A, GPD1L, CD1C, SLC2A5, PLAGL1, PLAU, RPS6KA2, REG1B, RAD51AP1, KRT19, PI3, NREP, STON1, CHN1, DEFA6, MPO, KYNU, CCNA2, SKIC8, DCHS1, HCLS1, H1-0, AKR7A3, LAMP3, NCAM1,
ZBTB18, NQO1, GABRE, BIRC5, GCNT3, SELENBP1, P2RY14, GCA, COQ2, SLC39A4, NLRP2, MYL1, SERPINB3, ACTC1, EIF3K, PRKCA, IL15, PMP22, PRIM1, CNTN1, NES, CHEK2, ITGA6, DLGAP5, MAB21L2,
CTSS, ABLIM1, PALLD, MAGEA11, CNN1, LUM, CD200, MARCO, SLC4A1, MRPL19, SCGB1A1, GJA1, HCRT, LYVE1, CEP68, SHCBP1, EIF3D, ASPH, FBXL7, MLLT10, SRGN, SNRPB, CYBRD1, MT1G, TTC3,
RNASET2, UBE2J1, MEX3D, KIF15, RANBP1, GOLM1, ASF1B, LAIR1, FBL, ELAVL1, LTA4H, CDC6, AURKB, MARCHF8, CETN2, ALAS2, PDLIM4, KDM5D, GIMAP4, IDH2, CD93, HSPB7, EHBP1, CAPNS1, CD1E,
GDI2, SVIL, IL33R, RFC2, TNFAIP2, HPCAL1, CRYBG3, MOCOS, PLP2, HSD3B2, SNCAIP, SLC2A4RG, MTUS1, PDZK1IP1, PAK1, HAUS4, BACE2, PDZRN3, HMMR, NEK2, P3H2, HYOU1, KRT7, SPC25, PLA2G5,
LMOD1, IRF8, AKR1B1, UGP2, CWC25, GYPC, CDKAL1, ACP6, ALDH1A3, TNFSF10, ACADM, BUB1, MYH2, ADGRE1, PGC, DEPDC1, TRMT2B, KIF20A, SET, SIK1, COPS7A, CD99, LANCL1

Link: https://ncbi.nlm.nih.gov/gene/114134
